ADGRA3
Homo sapiens, CM4AI KOLF21J CRISPRi Gene Perturbation Atlas, Harmonizome

Up-regulated genes (171):
ABHD16B, ADAMTS10, AGR2, AIFM3, AMER3, AMN, ANKRD62, ANKS4B, AQP5, AQP7, ARL5C, ASIC3, ATP4A, C1orf116, C3orf80, C5orf46, CATSPER3, CBLIF, CCDC13, CCDC83, CCDC9B, CCR8, CD300LG, CELA1, CFAP276,
CHRNA2, CIART, CLEC5A, CLIC5, COL15A1, COX11, CSF1R, CSNK2A2IP, CTSW, CYSLTR1, DERPC, DMP1, DNAAF6, DRD5, ERICH3, ETV2, EXOC3L4, F2, FAM228A, FBXO47, FMOD, GARIN5B, GAS2L2, GJD2, GNA15,
GP1BB, GPX5, GYPB, GYS2, H2AC19, H2BC9, H3C13, HCRT, HCRTR2, HHATL, HHIPL1, HIVEP3, HLA-DQB2, HS3ST6, IFIT1B, IL19, IRX4, KCNE1, KL, KLHL6, KLK9, KNSTRN, LAMP3, LCLAT1, LCN12,
LCT, LPA, LPO, LRRC66, LRTM2, LURAP1, LY96, MAD1L1, MAL, MAPK8IP2, MEP1A, MESD, MFAP5, MIOX, MS4A18, MT3, MUC13, MUC5B, MUCL3, MYEOV, MYPN, N4BP1, NELL1, NIPAL4, NMUR2,
NOG, OPRL1, OR12D2, OR1L6, OR9A4, OTC, OTOL1, OTUB2, PADI2, PARP15, PATE4, PEBP4, PITX2, PKD2L1, PLAAT2, PRG3, PRR20G, PRR29, PSENEN, PSMD13, PSORS1C1, RARS2, RAX, REG4, RGCC,
RIBC1, RNF222, RNF32, RTN1, SASH3, SCRT1, SEMA6D, SEPTIN12, SERPINB6, SLC12A1, SLC2A2, SLC30A8, SLC39A13, SMCO3, SNTB2, SPACA7, SPDEF, SPINK13, SPINK6, SPMAP2, SPNS3, SYT17, TAS2R39, TBC1D3I, TBX3,
TEX19, TEX35, THEMIS, TIGIT, TLR4, TLR8, TLX2, TMEM176A, TMEM179B, TMPRSS13, TNFSF15, TRIM3, TSSK6, UNC13C, VSIG2, WWC2, XBP1, XCR1, ZC3H12D, ZNF517, ZNF813
